Organism: Homo sapiens
Source: Enrichr library RNAseq Automatic GEO Signatures Human
Set type: genes differentially expressed between conditions of a GEO RNA-seq study

Up-regulated or higher (250):
AARS1, ACAT2, ACO1, ACSL4, ADGRG1, AIF1L, AKAP12, AKAP9, AKR1B1, ALDH18A1, ALDH1L2, ALDH2, ANKRD11, ANKZF1, ANXA3, ANXA4, ARHGEF34P, ARHGEF5, ARRDC3, ASNS, ASS1, ATF4, ATP1A1, BAZ2A, BCAS1,
BCAT1, BCL6, BCL9L, BDKRB2, BHLHE40, BIRC3, BTG1, C3, CA12, CA2, CBS, CEBPB, CEBPD, CELSR1, CELSR2, CHPF, CITED2, CIZ1, CLDN1, CLIC4, CLIP4, CNDP2, CNOT12, COL14A1, COL4A1,
COL4A2, COXFA4L3, CP, CPD, CSF1, CXCL1, CXCL5, CXCL8, CYB5R3, CYP51A1, DCDC2, DDIT4, DDR1, DDX11, DENND11, DENND2A, DENND4C, DHCR24, DHCR7, DNMT3B, EEF2, EIF4B, ELF3, ELF4, ENO2,
ENPP3, EPAS1, ERRFI1, ETV6, FADS1, FADS2, FAM13A, FASN, FBXW4, FDFT1, FDPS, FMN1, FN1, FTH1, FZD8, GAL3ST1, GARS1, GBF1, GGT1, GIGYF1, GLIS3, GPRC5B, GPT2, GPX4, GRN,
GSE1, GTF2IP1, HDGF, HILPDA, HKDC1, HMGCS1, HOOK1, ICAM1, IFNGR2, IGFBP3, IKBKE, INSIG1, IRS2, ITPR3, JAG1, JAK1, JUND, KCNJ16, KIF3C, KIFC3, KRT19, KRT80, LCP1, LDB1, LDLR,
LIF, LIPG, LPIN1, LRP1, LRRK1, LSS, LTBP4, MACROD2, MAF, MAGED1, MAP3K1, MAP3K8, MARS1, MBNL2, MDC1, MKNK2, MLLT6, MMP15, MMP16, MMP24, MSMO1, MT1E, MT2A, MTRNR2L12, MTUS1,
MVD, MYO1D, NCOR2, NDRG1, NEDD9, NFKBIA, NHSL3, NID2, NUPR1, OAF, OGA, OLFML2A, PABPC1, PAG1, PALLD, PAN2, PAX8, PCK2, PDZK1IP1, PGPEP1, PLEK, PLEKHA5, PLIN2, PLOD1, PLPP3,
PLXNA3, PLXNB2, PNKD, PPM1H, PREX2, PRKAG2, PSAT1, PSPH, PTGS2, PTN, RASEF, RBCK1, RERE, RNASET2, RNF144B, RPS6KA2, RTN4RL2, SAA1, SAA2, SAT1, SCD, SDC2, SEC16A, SERINC2, SGPP2,
SHH, SHMT2, SIPA1L2, SLC25A23, SLC25A37, SLC38A1, SLC38A2, SLC39A14, SLC43A3, SLC5A3, SLC7A1, SLC7A5, SLCO2B1, SLFN13, SLFN5, SLITRK4, SOD2, SORT1, SOX4, SQLE, SREBF1, SREBF2, STXBP2, TAPBP, TENT5A,
TES, TLE1, TMEM184B, TNC, TNFAIP2, TNFSF10, TP53BP2, TPCN1, TRIB1, TRIB3, TRIM8, TSC22D4, TSPAN12, UBE2H, UBR4, USB1, VAV3, WWC3, YARS1, ZC3H12A, ZFP36L1, ZHX2, ZMIZ2, ZNF318, ZNF319

Down-regulated or lower (250):
SCARA3, ID1, ERLIN1, NECTIN1, BUB3, KNSTRN, CHRDL1, TXN, PSMC3, XRCC5, PRSS23, HSPA12A, PFN2, FZD7, CDK15, DSG2, MAP3K14, XXYLT1, S100A2, RPS4Y1, NQO1, APLP2, NME1, DRAP1, CLMP,
CCND1, ARHGAP26, FHL2, HJURP, PGAM1, FAM20C, PSMD13, ROBO1, EPHA4, CACNA2D1, SACK1D, GOLIM4, PPIP5K2, NTRK3, PAM, CCNA2, ANTXR2, RAB3B, PLEKHG4B, USP9Y, UBASH3B, DNMBP, COXFA4, CD164, ALDH1A3,
LMNA, KMT5B, MRFAP1, PTPRJ, USP13, KPNA2, TM4SF1, PSMC6, SLC39A10, GPC1, EREG, KIF11, RPL34, CKAP5, PBK, BUB1, MYEF2, RRM1, CCNB2, H3-3B, NEK2, CDC20, ANKRD33B, PSMA1, SRSF7,
TXLNGY, COL6A3, PSME2, CUL2, MRPL47, PSMA3, PSMD14, IFIT1, AP000769.1, AP2S1, MPRIP, NTNG1, CCNB1, CDC42, KIF18A, CD82, DCBLD2, BASP1, GMFB, TM4SF18, SPOCK1, TOMM70, ODC1, CKS2, DLGAP5,
HNRNPA3, CD44, CERS6, SKA2, HSPE1, CHMP6, HSP90AA1, TUBA1B, TRIM59, EFEMP1, UCHL1, COPS4, HMGN2, EIF4G2, HAS3, KIF20A, SEPHS1, SGPL1, CDKN3, SF3B6, RPS13, H2AZ1, ID2, TUBA1C, ARL6IP1,
KIF5B, PROS1, NMT2, PTGFR, PTMA, PTTG1, BST2, FARSB, CALM2, FBN1, CDC50A, KIF23, RPS26, CCDC80, UBA6, DYNLL1, LDHA, SAMD9L, PLAC8, SERPINE2, GDI2, TUBB4B, PRPS1, SELENOT, PRKCA,
ADAMTSL3, ERH, MICAL2, LAP3, FBXL7, CYCS, CRIM1, PSMD1, SEMA7A, GNG2, G2E3, CTNNB1, CDK1, GALNT10, TMED10, AXL, GNB4, FSTL1, BZW1, LMNB1, SMC4, NAA50, RACGAP1, TUBB6, FUS,
WWTR1, B2M, RALB, SGO2, THBS1, BIRC5, MYL12B, EEIG2, ITGA6, PIMREG, RAPH1, RAB18, ID3, PEG10, ACTB, SPC25, UBE2C, NRP1, SPDL1, CHLSN, NUCLEOLIN, TENM3, RASA1, AUTS2, PSMA2,
ANLN, AURKA, PPP2CA, ARHGAP11A, RFLNB, SLC20A1, HSPD1, NECTIN3, RPL38, NDC80, EIF3M, FOSL1, NCEH1, TOP2A, RAP1GDS1, MEGF6, IFRD2, HMGN3, CBX3, GPR15, STAG1, THAP12, NT5E, UBE2S, FAM171A1,
ABHD2, RAPGEF3, CCDC88A, PLEKHB2, CHSY1, PPP3CA, MTCH2, ATP5F1C, RBM3, JPT1, WNT7B, AP2M1, EIF4A1, IMPDH1, DDX3Y, STK17B, SRSF3, TMX1, SPARC, PRDX3, MORF4L1, CTSC, KCNQ5, CBX1, GLS

Gene list: Impdh1 Yb-1 Cytoophidia Represents GSE146231 1
Study: GSE146231
